AZD-7648_HS-578T
Homo sapiens, Harmonizome dataset Tahoe Therapeutics Tahoe 100M Perturbation Atlas

AZD-7648 perturbation in HS-578T cell line (Tahoe Therapeutics)

Set type: drug perturbation
Association: gene-drug perturbation associations by differential expression of gene following drug perturbation
Measurement: gene expression by RNA-seq

Increased expression (100):
IGFBP3, MT2A, VIM, NDRG1, CXCL8, HSP90B1, GAPDH, TMSB10, STC1, RPS8, RPS6, ITGA2, VEGFA, CD44, PABPC1, HSP90AB1, LDHA, RPS3, PTMA, SPOCK1, CALR, ENO1, INHBA, NPM1, B2M,
SPARC, LIMS1, SEC61A1, EIF1, GOLGA4, PPP1R15A, GOLGB1, IGFBP7, HIVEP2, RPL35A, JARID2, RACK1, RPS19, RPL26, YBX1, TM4SF1, BNIP3L, NKAIN3, LGALS1, RPL37A, MYH9, RPL5, SLC4A7, TMEM158, FAM107B,
MTDH, RPL7, RPL36, RPL11, RPL19, PDIA6, TIMP1, RPS12, CALM1, TGFBI, TMED9, EEF2, CSDE1, ST3GAL1, TAPBP, LOC102724023, SPTBN1, RPL8, SERPINE1, HLA-B, RPL12, RPS2, PRRC2C, P4HB, ZSWIM6,
BHLHE40, RPL32, TAX1BP1, RND3, S100A9, HDLBP, RPL37, EGR1, NR3C1, HSP90AA1, ARRDC3, MAP4K4, SLC5A3, RPL23, EEF1D, ADM, TMF1, HIPK2, ENO2, EIF4G2, SFTPA2, RPL18, IER3, KTN1, ITGB1

Decreased expression (100):
- COL1A1 (collagen type I alpha 1 chain)
- FN1 (fibronectin 1)
- PSD3 (pleckstrin and Sec7 domain containing 3)
- TIMP3 (TIMP metallopeptidase inhibitor 3)
- PRELID2 (PRELI domain containing 2)
- SEMA5A (semaphorin 5A)
- ADAMTS6 (ADAM metallopeptidase with thrombospondin type 1 motif 6)
- TRIO (trio Rho guanine nucleotide exchange factor)
- F3 (coagulation factor III, tissue factor)
- CALD1 (caldesmon 1)
- GBE1 (1,4-alpha-glucan branching enzyme 1)
- KLF7 (KLF transcription factor 7)
- FRMD4A (FERM domain containing 4A)
- ABI3BP (ABI family member 3 binding protein)
- BNC2 (basonuclin zinc finger protein 2)
- CNTN5 (contactin 5)
- SMYD3 (SET and MYND domain containing 3)
- ZBTB20 (zinc finger and BTB domain containing 20)
- VCL (vinculin)
- UBE2E2 (ubiquitin conjugating enzyme E2 E2)
- SUPT3H (SPT3 homolog, SAGA and STAGA complex component)
- IMMP2L (inner mitochondrial membrane peptidase subunit 2)
- MAGI2 (membrane associated guanylate kinase, WW and PDZ domain containing 2)
- CLIC4 (CLIC family member 4)
- TENM1 (teneurin transmembrane protein 1)
- SMAD3 (SMAD family member 3)
- APOLD1 (apolipoprotein L domain containing 1)
- EBF1 (EBF transcription factor 1)
- CADM1 (cell adhesion molecule 1)
- COL7A1 (collagen type VII alpha 1 chain)
- TRPS1 (transcriptional repressor GATA binding 1)
- NREP (neuronal regeneration related protein)
- TPM1 (tropomyosin 1)
- FBN1 (fibrillin 1)
- ZFHX3 (zinc finger homeobox 3)
- LOXL2 (lysyl oxidase like 2)
- PDE3A (phosphodiesterase 3A)
- COL1A2 (collagen type I alpha 2 chain)
- DPYSL3 (dihydropyrimidinase like 3)
- RBMS3 (RNA binding motif single stranded interacting protein 3)
- BBS9 (Bardet-Biedl syndrome 9)
- COL5A1 (collagen type V alpha 1 chain)
- DDR2 (discoidin domain receptor tyrosine kinase 2)
- MAML2 (mastermind like transcriptional coactivator 2)
- TNS3 (tensin 3)
- TRAM2 (translocation associated membrane protein 2)
- SLC24A3 (solute carrier family 24 member 3)
- RNF220 (ring finger protein 220)
- DST (dystonin)
- POSTN (periostin)
- ADAM12 (ADAM metallopeptidase domain 12)
- VEPH1 (ventricular zone expressed PH domain containing 1)
- ROBO1 (roundabout guidance receptor 1)
- NABP1 (nucleic acid binding protein 1)
- EXOC4 (exocyst complex component 4)
- ATP13A3 (ATPase 13A3)
- ARHGAP35 (Rho GTPase activating protein 35)
- DLG1 (discs large MAGUK scaffold protein 1)
- KCNQ5 (potassium voltage-gated channel subfamily Q member 5)
- GRIK5 (glutamate ionotropic receptor kainate type subunit 5)
- MKLN1 (muskelin 1)
- RNF168 (ring finger protein 168)
- AGAP1 (ArfGAP with GTPase domain, ankyrin repeat and PH domain 1)
- NBEAL1 (neurobeachin like 1)
- RUNX2 (RUNX family transcription factor 2)
- CHD6 (chromodomain helicase DNA binding protein 6)
- PAPPA (pappalysin 1)
- TENM3 (teneurin transmembrane protein 3)
- PTPN12 (protein tyrosine phosphatase non-receptor type 12)
- RBFOX1 (RNA binding fox-1 homolog 1)
- PRR16 (proline rich 16)
- SULF1 (sulfatase 1)
- EPHB1 (EPH receptor B1)
- SPRED2 (sprouty related EVH1 domain containing 2)
- ADGRL2 (adhesion G protein-coupled receptor L2)
- KDM4B (lysine demethylase 4B)
- ITPR2 (inositol 1,4,5-trisphosphate receptor type 2)
- GLIPR1 (GLI pathogenesis related 1)
- PLCB1 (phospholipase C beta 1)
- PFKP (phosphofructokinase, platelet)
- CEP95 (centrosomal protein 95)
- SLC8A1 (solute carrier family 8 member A1)
- CAV1 (caveolin 1)
- NALF1 (NALCN channel auxiliary factor 1)
- ITGA5 (integrin subunit alpha 5)
- CAPRIN1 (cell cycle associated protein 1)
- MTHFD1L (methylenetetrahydrofolate dehydrogenase (NADP+ dependent) 1 like)
- BABAM2 (BRISC and BRCA1 A complex member 2)
- KLF12 (KLF transcription factor 12)
- EXT1 (exostosin glycosyltransferase 1)
- TBC1D5 (TBC1 domain family member 5)
- ZNF460 (zinc finger protein 460)
- ACLY (ATP citrate lyase)
- GPC6 (glypican 6)
- SMC4 (structural maintenance of chromosomes 4)
- KCTD16 (potassium channel tetramerization domain containing 16)
- EHD2 (EH domain containing 2)
- NRG3 (neuregulin 3)
- GJA1 (gap junction protein alpha 1)
- FAM20C (FAM20C golgi associated secretory pathway kinase)
